Set: Ferulic acid_RPMI-7951
Species: Homo sapiens
Database: Harmonizome dataset Tahoe Therapeutics Tahoe 100M Perturbation Atlas
Description: Ferulic acid perturbation in RPMI-7951 cell line (Tahoe Therapeutics)
Set type: drug perturbation
Association: gene-drug perturbation associations by differential expression of gene following drug perturbation
Measurement: gene expression by RNA-seq

Increased expression (100):
- FN1 (fibronectin 1)
- MYH9 (myosin heavy chain 9)
- NDRG1 (N-myc downstream regulated 1)
- VEGFA (vascular endothelial growth factor A)
- STC1 (stanniocalcin 1)
- PGK1 (phosphoglycerate kinase 1)
- KCNMA1 (potassium calcium-activated channel subfamily M alpha 1)
- GBE1 (1,4-alpha-glucan branching enzyme 1)
- CD109 (CD109 molecule)
- BHLHE40 (basic helix-loop-helix family member e40)
- FNDC3B (fibronectin type III domain containing 3B)
- EEF2 (eukaryotic translation elongation factor 2)
- NAV2 (neuron navigator 2)
- UBR5 (ubiquitin protein ligase E3 component n-recognin 5)
- FLNB (filamin B)
- SPTBN1 (spectrin beta, non-erythrocytic 1)
- ZNF292 (zinc finger protein 292)
- HIF1A (hypoxia inducible factor 1 subunit alpha)
- PLEC (plectin)
- ITGB1 (integrin subunit beta 1)
- GOLGA4 (golgin A4)
- MSN (moesin)
- PKM (pyruvate kinase M1/2)
- PLOD2 (procollagen-lysine,2-oxoglutarate 5-dioxygenase 2)
- CEMIP (cell migration inducing hyaluronidase 1)
- HUWE1 (HECT, UBA and WWE domain containing E3 ubiquitin protein ligase 1)
- DDIT4 (DNA damage inducible transcript 4)
- PABPC1 (poly(A) binding protein cytoplasmic 1)
- CALR (calreticulin)
- TRIO (trio Rho guanine nucleotide exchange factor)
- MCTP2 (multiple C2 and transmembrane domain containing 2)
- HNRNPA1 (heterogeneous nuclear ribonucleoprotein A1)
- HNRNPA2B1 (heterogeneous nuclear ribonucleoprotein A2/B1)
- ARRDC3 (arrestin domain containing 3)
- UBA6 (ubiquitin like modifier activating enzyme 6)
- ESYT2 (extended synaptotagmin 2)
- IGFN1 (immunoglobulin like and fibronectin type III domain containing 1)
- FAM13A (family with sequence similarity 13 member A)
- MKI67 (marker of proliferation Ki-67)
- FMNL2 (formin like 2)
- CENPF (centromere protein F)
- KLF7 (KLF transcription factor 7)
- TNIP1 (TNFAIP3 interacting protein 1)
- NONO (non-POU domain containing octamer binding)
- PPP1R15A (protein phosphatase 1 regulatory subunit 15A)
- TPM3 (tropomyosin 3)
- HOOK2 (hook microtubule tethering protein 2)
- ELL2 (elongation factor for RNA polymerase II 2)
- SF3B1 (splicing factor 3b subunit 1)
- BNIP3L (BCL2 interacting protein 3 like)
- COPA (coat protein complex I subunit alpha)
- TFG (trafficking from ER to golgi regulator)
- COL5A1 (collagen type V alpha 1 chain)
- TRAM2 (translocation associated membrane protein 2)
- SLC6A6 (solute carrier family 6 member 6)
- ITGA5 (integrin subunit alpha 5)
- FLNA (filamin A)
- MEF2A (myocyte enhancer factor 2A)
- BNIP3 (BCL2 interacting protein 3)
- SNAP25 (synaptosome associated protein 25)
- HELZ (helicase with zinc finger)
- RBM39 (RNA binding motif protein 39)
- PTPRF (protein tyrosine phosphatase receptor type F)
- RAD23B (RAD23 nucleotide excision repair protein B)
- CEP250 (centrosomal protein 250)
- PSD3 (pleckstrin and Sec7 domain containing 3)
- MACF1 (microtubule actin crosslinking factor 1)
- ATP13A3 (ATPase 13A3)
- SUPT5H (SPT5 homolog, DSIF elongation factor subunit)
- FAM20C (FAM20C golgi associated secretory pathway kinase)
- HNRNPA3 (heterogeneous nuclear ribonucleoprotein A3)
- ANXA2 (annexin A2)
- SOD2 (superoxide dismutase 2)
- MAP4K4 (mitogen-activated protein kinase kinase kinase kinase 4)
- YEATS2 (YEATS domain containing 2)
- KIRREL1 (kirre like nephrin family adhesion molecule 1)
- PFKFB4 (6-phosphofructo-2-kinase/fructose-2,6-biphosphatase 4)
- PAG1 (phosphoprotein membrane anchor with glycosphingolipid microdomains 1)
- GNPDA1 (glucosamine-6-phosphate deaminase 1)
- EEF1A1 (eukaryotic translation elongation factor 1 alpha 1)
- RBPJ (recombination signal binding protein for immunoglobulin kappa J region)
- ZEB2 (zinc finger E-box binding homeobox 2)
- ICAM1 (intercellular adhesion molecule 1)
- OGA (O-GlcNAcase)
- HSP90AB1 (heat shock protein 90 alpha family class B member 1)
- P4HA1 (prolyl 4-hydroxylase subunit alpha 1)
- DNAJC5 (DnaJ heat shock protein family (Hsp40) member C5)
- HNRNPU (heterogeneous nuclear ribonucleoprotein U)
- GRB10 (growth factor receptor bound protein 10)
- FNIP1 (folliculin interacting protein 1)
- MMP12 (matrix metallopeptidase 12)
- INHBA (inhibin subunit beta A)
- COL7A1 (collagen type VII alpha 1 chain)
- AFAP1 (actin filament associated protein 1)
- YWHAQ (tyrosine 3-monooxygenase/tryptophan 5-monooxygenase activation protein theta)
- SPOCK1 (SPARC (osteonectin), cwcv and kazal like domains proteoglycan 1)
- ARFGAP1 (ARF GTPase activating protein 1)
- PDPK1 (3-phosphoinositide dependent protein kinase 1)
- SLC2A1 (solute carrier family 2 member 1)
- GYS1 (glycogen synthase 1)

Decreased expression (100):
GAPDH VIM MT2A HLA-B COL1A2 COL1A1 FTL HSPA5 TMSB10 SPARC FRMD4A B2M RPLP1 IFI6 PARP14 TPT1 SP100 IFIH1 STAT1 TIMP1 MARCKS TFPI2 ZBTB20 NRP1 IFITM3
IER3 ZEB1 HLA-A VCL RPS6 RPL35A RPLP2 XAF1 COL5A3 RPL28 PNRC1 CDH13 MAGI2 PMP22 STAU1 EIF2AK2 EXT1 IFI16 RPL31 S100A6 IMMP2L RPS16 RIGI SVIL PITPNC1
RPS24 PALM2AKAP2 SCD NFE2L2 IFIT3 ZC3HAV1 HLA-C NAV1 IFITM1 TAX1BP1 RPS19 AGO3 LOC102724023 FHIT ARPC2 CDK13 ATP2B1 EIF1 TNS3 IL1B APCDD1L S100A9 TNNC1 ZNF609 RPS21
EPSTI1 SAMD9 PARD3 RRBP1 RSAD2 OSMR PHF14 SAMHD1 SAMD9L BSG RPL34 HSP90AA1 ATM RPL37 GLIS3 POTEF NCOA7 MX2 RBM25 ZBTB38 PLCB1 ACSL4 SHISA5 CALM1 MBD5
